Gene list: NICKEL CHLORIDE 24385 rat GSE31503 sample 3279
Species: Rattus norvegicus
Database: Enrichr library Drug Perturbations from GEO
Study: GSE31503
Set type: genes differentially expressed after treatment with a drug or compound
Resource: http://www.ncbi.nlm.nih.gov/geo/

Up-regulated or higher (242):
Pprc1, Hrk, Emp1, Nabp1, Pir, Ndrg2, LOC494529, Zfp777, Frs3, Mkln1, Bcs1l, Naa50, Klf6, Mif, Macrod1, Trpt1, Ccdc174, Akr1c19, Aldoc, Iqub, Aida, Fgfr3, Taf11l1, P4ha1, Aldoa,
Bcl2l11, Cgrrf1, Serpine1, Prps1l3, Ero1a, Stbd1, Ppip5k1, Clcf1, Rab40b, Inip, St7l, Ahnak, Mgarp, Map3k1, Traf6, Apln, Fbxo30, Chsy1, Gsr, Mt2, Wnt4, Det1, Fam72a, Egln3, Bnip3,
Dusp12, Onecut2, Thap12, C5h1orf174, Me1, Whamm, Vps4a, Klf5, Mix23, Lmnb2, Pygl, Rad52, Rnf126, Rint1, Tf, Gzf1, Zmym2, Hmox1, Zfp330, Cryl1, Ugdh, Samtor, Plod1, Tpi1, Mt1a,
Insig2, Slc2a1, Zbtb10, Dhodh, Ndrg1, Gde1, Txnrd1, LOC100909675, Tacc2, Chd6, Bcor, Dtwd1, Samd4a, Trip10, Dusp1, Gclc, Tsc22d1, Riok3, Lipogenin, Ppp1r3c, Zfp496, Trib3, Akr1b15, Errfi1, Abcc4,
Arl6ip1, Gclm, Zfand2a, Pgk1, Zfp629, S100pbp, Selenbp1, Aox1, Taf1b, Riox1, Dnajb9, Trim27, C8h11orf71, Vegfa, Anxa8, Pdk1, LOC102549726, Zbtb44, Jmjd6, Slc17a1, Slc7a11, C10h17orf75, Lyst, Ptges2, Ier3,
Pcgf5, Prmt2ip, Hykk, Ca6, Ube2o, Hps3, Tp53rkb, Rnf113a1, Kmt2a, Zfp819, Adm, Tbl2, Gsta3, Ampd3, LOC100362543, Ccdc181, Trim59, Hikeshi, Dstyk, Hps6, Tex10, Slc17a3, Atf3, Pgm1, Klhl21,
Ugp2, Tatdn2, Slc30a1, Bhlhe40, Ggct, Zfp654, Ocrl, Cry1, Gsta5, Zfp36l1, Cnot6, Mex3b, Fosl2, Pgam1, Afg3l2, Ak4, Napb, Enkd1, Taf4b, Uqcc3, Zfp292, Kdm4b, Cdv3, Myc, Ccnl1,
Ube2d1, LOC100911961, Gpi, Ces1c, Tes, Bfar, Tle3, Map2k1, Zbtb39, Jun, Arl6ip5, Pfkl, Jag1, Gpr146, Zkscan5, LOC100912996, Ugt2b7, Slc40a1, Ankrd37, Ldha, Slc15a4, Anxa2, Uck2, P2ry2, Higd1a,
Isca1, Ddit4, Nfil3, Slc35e1, Usp9x, Pex26, Ptgr1, Nampt, Maff, Nufip1, Angptl8, Kdm3a, Eno1, Smtnl2, LOC100363662, Pla2g1b, Zc3h6, Foxq1, Ifrd1, Fcgr2al1, Fgfbp3, Abhd18, C19h1orf198, Zscan21, Gys1,
Rbm14, Arln, Bnip3l, Zbtb35, Lats1, Ddit3, Rlf, Oser1, LOC100361467, Id1, Kctd15, Osgin1, Dnaaf1, Gli4, Gbe1, Zscan12, Loxl2

Down-regulated or lower (358):
Limd2 Pah Nr1h4 Gas2 Cpb2 Cxcl11 Camkmt Dpp7 Gusb Cyp2c6 Rnase1 Slc25a21 Plcb1 Tm6sf2 Arhgef26 Acot2 LOC100365070 Galnt4 Palld Cpt2 Slc22a7 Phf11 Pzp2 Neu2 Ube2l6
Psmb8 Akr1d1 F10 Tmem223 Cdkn3 Hmgcs2 LOC100363987 Cbs Cyp4a1 Slc23a1 Azgp1 Hsd17b13 Glul Cdhr5 Ccng1 Calml4 Fam171b Rfx4 Pdzd11 Hmgn5b Serpinb9 Slc10a3 Gnaq Etfb Itih4
Cst6 Fga Mttp Apeh Slc52a3 Dbi Naa38 Mtmr7 Galt Ifitm3 Col3a1 Cyp2d2 Ppp1r36 Ptov1 Qrich2 Mansc1 Fabp2 Eci2 Uap1l1 Dpyd Glipr1 Sema3c Ehf Anks4b Mgst3
Cyp2d1 Acadvl Mpp1 Serpina11 Pon3 Dhtkd1 Myo15b Lama3 Cops7a Fgl1 C1h19orf33 Rabl3 Vps28 Slc50a1 Arsa Baat Adhfe1 Dhrs1 Creb3l1 Mst1 Slc17a2 Ramp2 C8h11orf52 Clrn3 Ifi27l2a
Pla2r1 Slc13a4 Glrx Proc Igsf5 Cyp2b3 Mvb12a Slc27a2 Gba1 Plpp3 Lig3 Asns Slc2a2 Tpmt Tfpi Myzap Sp2 Gpm6a Sfxn5 Tceal1 Fbp1 Pcbd1 Sorbs2 Cfap410 F5
Acy1 Tm4sf4 Cyp4b1 Cyp4f17 Cp Urah Phldb2 Scp2 Sctr Timm8b Mbl2 LOC690768 Hyi Lpar6 Nagk Grn Tp53i3 Acsm1 Smlr1 Phlda1 Dgat2 Cyp4f6 Elovl6 Adtrp Akr1b7
Msh3 Igf2bp3 Fabp1 Anpep Hgfac Ech1 Mug1 Gdpd1 Sult1a1 A1I3 St3gal1 Amdhd2 Pklr LOC100910973 Vbp1 Sigirr Dnajc19 Cth SLCO1A2 Acp2 Cped1 Acaca LOC100910396 Slc7a7 Bco1
Mmp19 LOC501038 Acp5 Zfp341 Cfhr2l1 Paqr8 Ttr Cdh17 Cfi Lama2 Serpind1 Bphl Gjb1 Amacr Papss2 Ccl9 Fetub Cxcl9 Ly6i Myrf Pbld1 Cideb Rida Abcb1a Mylk
Aldh1b1 Mgll Sppl2a Ms4a8 C4bpa Sult1b1 Adprh Angptl3 Vps13b Tmem50b RGD1565184 Atg4a Rapgef4 Pgcka1 Sat1 Slc39a4 Tmem147 C8b Ctsc Nmi Lgals3bp Pik3ap1 Nmrk1 Itpr1 Cdk5
Bok Tmem37 Psph Cnp Cryab Ddc Nme3 Gamt Pnpla6 Rab32 C13h2orf76 Ngef As3mt Cyp3a18 Map2k6 Flot1 Pdzk1 Itih1 Xpnpep2 Ndufa6 Cela1 Tmem256 Hmgn3 Wfdc21 Arsb
Retsat Neil1 Abca4 Tm4sf20 LOC100365106 Lrmda Pomk Ddah1 Depdc7 Exd2 Chchd6 Cpped1 Dcxr Snap29 F12 Plac8 C9 Kyat3 Myof Gstz1 Coa4 Acot3 Ugcg Slc26a1 Slco1b2
Rgn Phlda2 Bloc1s1 C1s Mboat1 Slc22a30 Hexa Slc60a2a Kynu Lyz2 Ankrd44 Igfbpl1 Serpina1 Sectm1b Hdc Asl Tgm2 Pctp Ppfibp2 Cyp27a1 Il18 Pik3c2g Ackr4 Cyp2f4 Rhpn2
Gcat C5 Stat1 Ten1 Aldob B3gat3 Eml2 Aldh1l2 Rfng Met Fam171a1 Olfml3 Slc22a28 Tprkb Cidec Cyp4a3 Cln3 Afp Poc1b Bbs9 G6pc1 Spp2 Exoc4 Trappc1 Vil1
Ncoa7 Rufy1 Atp6v0a1 Rnasek Clcn4 Abca7 Eeig2 RGD1306474 Lgals2 Abcg5 Adamts4 Spsb2 Hao1 Itih2 Grb14 Cldn2 Fasn Pck2 Bax Sh3glb2 Rtp4 Plaat3 Zfp143 Glod5 Prdx4
Crppa Htra2 Apobec1 Ndufb2 Lgals1 Dixdc1 Aqp8 Dapl1
